CB-55-GX92_10uM
Homo sapiens, Harmonizome dataset NIBR DRUG-seq U2OS MoA Box Gene Expression Profiles

Dose=10uM, Lfa703, LFA-1/ICAM-1 Interaction Inhibitors targeting ITGAL, ITGB2 (Novartis, 449169)

Link: https://pubchem.ncbi.nlm.nih.gov/compound/449169
Set type: drug perturbation
Association: gene-drug perturbation associations by differential expression of gene following drug perturbation
Measurement: gene expression by RNA-seq

Increased expression (89):
- RPL36 (ribosomal protein L36)
- RPL18 (ribosomal protein L18)
- RPL37A (ribosomal protein L37a)
- RPS29 (ribosomal protein S29)
- RPS15 (ribosomal protein S15)
- RPS21 (ribosomal protein S21)
- CCT7 (chaperonin containing TCP1 subunit 7)
- NDUFA9 (NADH:ubiquinone oxidoreductase subunit A9)
- RPLP1 (ribosomal protein lateral stalk subunit P1)
- C19orf33 (chromosome 19 open reading frame 33)
- RPS27 (ribosomal protein S27)
- UBA52 (ubiquitin A-52 residue ribosomal protein fusion product 1)
- COX8A (cytochrome c oxidase subunit 8A)
- RPS10 (ribosomal protein S10)
- RPS3 (ribosomal protein S3)
- C12orf57 (chromosome 12 open reading frame 57)
- RPLP2 (ribosomal protein lateral stalk subunit P2)
- ROMO1 (reactive oxygen species modulator 1)
- RPS16 (ribosomal protein S16)
- COX6B1 (cytochrome c oxidase subunit 6B1)
- RPL38 (ribosomal protein L38)
- RPL41 (ribosomal protein L41)
- UQCR11 (ubiquinol-cytochrome c reductase, complex III subunit XI)
- RPS19 (ribosomal protein S19)
- VPS28 (VPS28 subunit of ESCRT-I)
- RPL37 (ribosomal protein L37)
- RPL27 (ribosomal protein L27)
- MT1E (metallothionein 1E)
- RPS5 (ribosomal protein S5)
- ZNHIT1 (zinc finger HIT-type containing 1)
- LAMTOR4 (late endosomal/lysosomal adaptor, MAPK and MTOR activator 4)
- RPS18 (ribosomal protein S18)
- RPL18A (ribosomal protein L18a)
- RPL13A (ribosomal protein L13a)
- TMSB10 (thymosin beta 10)
- RPS17 (ribosomal protein S17)
- RPL28 (ribosomal protein L28)
- NAA38 (N-alpha-acetyltransferase 38, NatC auxiliary subunit)
- POLR2L (RNA polymerase II, I and III subunit L)
- FAU (FAU ubiquitin like and ribosomal protein S30 fusion)
- MRPL40 (mitochondrial ribosomal protein L40)
- GSDMD (gasdermin D)
- SF3B5 (splicing factor 3b subunit 5)
- RPL35 (ribosomal protein L35)
- RPS15A (ribosomal protein S15a)
- BLVRB (biliverdin reductase B)
- RPL31 (ribosomal protein L31)
- S100A9 (S100 calcium binding protein A9)
- RPL34 (ribosomal protein L34)
- UQCR10 (ubiquinol-cytochrome c reductase, complex III subunit X)
- NDUFB4 (NADH:ubiquinone oxidoreductase subunit B4)
- HSD17B10 (hydroxysteroid 17-beta dehydrogenase 10)
- CISD3 (CDGSH iron sulfur domain 3)
- RPS11 (ribosomal protein S11)
- NDUFA3 (NADH:ubiquinone oxidoreductase subunit A3)
- TOMM7 (translocase of outer mitochondrial membrane 7)
- DDTL (D-dopachrome tautomerase like)
- UQCRQ (ubiquinol-cytochrome c reductase complex III subunit VII)
- RPS26 (ribosomal protein S26)
- MRPL52 (mitochondrial ribosomal protein L52)
- TMEM258 (transmembrane protein 258)
- LSM7 (LSM7 homolog, U6 small nuclear RNA and mRNA degradation associated)
- FES (FES proto-oncogene, tyrosine kinase)
- LAGE3 (L antigen family member 3)
- SNRPB (small nuclear ribonucleoprotein polypeptides B and B1)
- ELOB (elongin B)
- PSMB6 (proteasome 20S subunit beta 6)
- MZT2B (mitotic spindle organizing protein 2B)
- SNRPD2 (small nuclear ribonucleoprotein D2 polypeptide)
- RPS28 (ribosomal protein S28)
- NDUFA11 (NADH:ubiquinone oxidoreductase subunit A11)
- COX5B (cytochrome c oxidase subunit 5B)
- RPS23 (ribosomal protein S23)
- ATP5F1E (ATP synthase F1 subunit epsilon)
- S100A6 (S100 calcium binding protein A6)
- NDUFB7 (NADH:ubiquinone oxidoreductase subunit B7)
- UBC (ubiquitin C)
- GADD45GIP1 (GADD45G interacting protein 1)
- MRPL13 (mitochondrial ribosomal protein L13)
- ETFB (electron transfer flavoprotein subunit beta)
- NDUFV1 (NADH:ubiquinone oxidoreductase core subunit V1)
- ATP5MF (ATP synthase membrane subunit f)
- ECI1 (enoyl-CoA delta isomerase 1)
- RPL35A (ribosomal protein L35a)
- RPL27A (ribosomal protein L27a)
- TIMP1 (TIMP metallopeptidase inhibitor 1)
- RPL19 (ribosomal protein L19)
- PHPT1 (phosphohistidine phosphatase 1)
- ASL (argininosuccinate lyase)

Decreased expression (12):
EI24, CDPF1, PMEPA1, HHAT, ARCN1, TIAM2, MTRF1L, PET117, SLC35E1, KPNB1, DOK5, PXDN
